BRD-K19624190_-666_MCF7_6.0_h_10.0_um
Homo sapiens, Harmonizome dataset LINCS L1000 CMAP Signatures of Differentially Expressed Genes for Small Molecules

Set type: small molecule perturbation
Association: gene-small molecule associations by differential expression of gene following small molecule perturbation
Measurement: gene expression by L1000 assay

Increased expression (17):
DDIT4, SEL1L3, RBP4, HMOX1, MAFF, VTCN1, PDE4DIP, RPS6KA5, DLK1, CALCRL, SCG5, IER3, ANPEP, COL11A1, DAB2, TF, CYP1B1

Decreased expression (4):
- PAEP (progestagen associated endometrial protein)
- PLAT (plasminogen activator, tissue type)
- PLAC8 (placenta associated 8)
- SFN (stratifin)
